Organism: Homo sapiens
Source: Harmonizome dataset NIBR DRUG-seq U2OS MoA Box Gene Expression Profiles
Set type: drug perturbation
Association: gene-drug perturbation associations by differential expression of gene following drug perturbation
Measurement: gene expression by RNA-seq

Increased expression (512):
DRC7, EGR4, MYCT1, TMSB10, TIMP1, RPLP2, TNF, ARC, RPLP1, COTL1, CYP4F3, TMA7, RPL37, NME1-NME2, OST4, ESM1, FKBP1A, RPS2, RPLP0, RNASEH2A, RANBP1, PHLDA2, ELOB, BATF, KRTAP2-3,
MYL12B, NBEAL1, TOMM5, UBA52, RPL12, CXCL8, MAFF, SNX5, IL1A, HUS1B, GCNA, AEN, CDPF1, GADD45A, TAGLN, BCL2L1, NFKBIA, PPP3CA, HBA1, CTTN, MT2A, SLC25A39, S100A6, FTH1, COX6B1,
RPS21, FOS, SNU13, RPL32, TNFAIP3, RHOA, OSER1, UQCRH, TRAF1, FAU, AREG, DNPEP, BCL10, PPP1R14B, CD63, ATG12, RRAD, RPL38, AK2, RPS12, PSMD2, RNF114, ADRM1, S100A11, RBM4,
HMOX1, SF3B6, COX6A1, DCDC2C, S100A10, TMBIM6, ABL2, XAGE1A, RSL24D1, EPHA2, POTEJ, RPL35, KRT6A, DUSP2, ZMAT3, CHCHD2, IER2, FRG2, PFN1, HBA2, SEC61B, ANKRD11, ARPP19, NDUFS6, TXN2,
ATOX1, OAZ1, ELOC, NFKB1, EEF1B2, YBX3, NME1, TMEM147, PRDX5, EGR1, OCIAD2, TRMT112, IER3, PRELID1, COBLL1, MIMS1, SDC4, RPL9, UBL5, C5orf46, FOSL1, RPS20, VIPR2, RPS9, PPP1R15A,
DUSP11, GSTP1, BTN3A3, ATP6V0B, ZFP36L1, MAPRE1, ZNF420, CSF2, VGF, IER3IP1, PMAIP1, SLC25A37, VSTM1, ZFP36, RPS24, SAA2, GADD45B, NENF, RPL22, ETS1, PANX1, POLR2L, TGM2, NXT1, PPIF,
ELL, SUSD6, SESN2, CREB5, PARD6G, COLEC12, DUSP5, TXNL4A, PLAUR, GUK1, UQCRQ, SERF2, RPS15, CSRNP1, RPL41, DDX24, CAVIN1, SH3BGRL3, PIM3, GNAS, FBL, MIDN, SF3B4, RPL36, YTHDF2,
TMED9, MAFK, DUSP14, PFDN2, SPRR2D, CELF1, C12orf75, RPL27A, FOSB, CD59, SNRPD2, ZNF699, CHIC2, FTL, MAP2K3, HMGA1, ARGLU1, PNO1, CYB5R3, RBM15, CAPZB, ZNF841, CCL3, SAP30BP, ADAMTS6,
NOLC1, C19orf33, IRAK1, TMED3, NDUFS5, NPPB, G0S2, CYLD, PFDN5, COMT, NECTIN4, ATP5MF, ITPRIP, KLF6, PAGE2B, MCL1, SPANXB1, RPSA, BIRC3, ZBTB17, GDF15, GOLGA8B, TFDP1, EFNB1, SLC25A38,
TBCB, SYF2, EVA1A, TAF13, SCAF4, RNF4, SMIM13, LARP6, SETX, PHACTR3, TRA2B, RNF7, NDUFB2, CD44, C12orf42, PDRG1, PLEKHB2, ARPC1B, FEM1C, POLR1D, GAPDH, SNIP1, CXCL3, RPL3, CCNT2,
SDHB, BLOC1S2, RPL8, RPS10, PPP2CA, RPS19, MPRIP, MED10, CD55, UCK2, CLN8, ATP5F1B, HLA-B, ZNF761, UHMK1, NEDD4L, ATP5ME, GASK1B, CHST3, PTPRK, COX7A2, TUFT1, FAT3, BRIX1, SIPA1L3,
C3orf52, FGF5, UPF3A, BOLA3, CCL2, CCL3L1, ZNF530, SSR4, TMED2, PAFAH1B2, PARD6B, LIMK2, CSNK2B, NDUFA3, TRPV3, CEP76, HINT1, NR1D1, C11orf96, TRIB1, MDH2, VMA21, SMURF1, SMG7, CCL4L2,
SELENOW, CSTB, RELB, KCNMA1, S100A9, ZBTB11, TRIAP1, SSR3, AVPI1, BUD23, NCBP2AS2, B4GALT2, GPR137B, ATP5F1E, BRK1, DR1, JMJD6, NDUFB9, B2M, PRDX1, MED28, OSTC, IKBIP, RPIA, BCL7C,
SZRD1, TRIM35, ARF1, MZT2A, SPATA2, EZR, UBOX5, PSMC4, CAPNS1, CHERP, NRIP1, NR4A1, CORO1C, WDR74, FBXW7, PROSER2, RAPH1, SLFN12, ZFAND3, NME4, SUGCT, RPS27A, IRF2BP2, NXF1, RGMB,
ZNF263, RPL31, AKAP8, S100A2, FHL2, COX8A, PVR, SERPINA1, RPL26, ARPC1A, SNRNP27, EIF3H, CCL4, CCND2, ZNF17, IFITM3, EDN1, CHST7, SYNE1, IL32, SEC61G, FRMD6, ZNF317, COX4I1, PXDN,
LAMB3, ZFP30, VOPP1, MAP1LC3B2, CST3, MZT2B, CDC37, MDK, CRCP, CCDC86, PABPC1, YRDC, RPS28, RPL37A, KISS1, RORA, RPL11, YKT6, TAF1D, NOP16, KIFC3, COPS2, KLHL21, PPIB, S100A3,
ZNF425, ZNF582, EIF2B2, NPC2, TRIM26, IMP4, BRD1, ARHGAP9, AAR2, FXYD5, LSM3, SLC75A1, GPR157, EMC10, MYL12A, FRS2, CALM3, ZFYVE27, RNASE1, ATP5MG, RNASEK, ADAMTS1, OVGP1, RPL36A-HNRNPH2, TSPO,
DUSP12, SLC3A2, CLTB, RRP15, RAB1A, DDOST, KCNH8, GJB3, SRMS, USP36, TUBA1B, COX6C, NAA30, ZNF529, GMEB2, CSGALNACT2, FUCA1, ITPRID2, EAF1, NRAS, TAF10, YTHDF1, RAB5C, MYH2, TRIML2,
APRT, MAP1LC3B, MYL9, PDLIM4, SMOX, ADM, RGPD5, SRP14, CSAG3, CD82, HIGD2A, DNAJB6, TLE3, PRPF38B, RPS11, LLPH, AKR1B1, KLF5, AOX1, PPP1R18, TNIP1, BFAR, NAA60, NDUFC2, CD83,
TXNDC17, IST1, SRRT, HHATL, RPL4, MTRF1L, SESN1, PCNX3, VPS72, HDIP1, UQCRFS1, RPS18, GPR87, MTPN, MAFG, MYT1, CD81, PRKAB1, POTEF, ZNF441, PEBP1, NUTF2, PELO, RAMACL, PARP6,
SHC1, ZCCHC3, POLR2K, SRRM1, BTG1, ATP5MC1, PCDH7, TOR4A, CSKMT, ZNF622, RPS26, BAG4

Decreased expression (845):
DHRS2, TUBB4B, RRM2, JPT1, PSRC1, CDCA3, TACC3, RING1, XPO1, SMARCB1, TMEM37, CDC20, SPSB2, DTYMK, COA3, PIF1, ITGB3BP, MELK, NCAPD2, KIF20A, MCM3, HNRNPD, ARHGEF39, CDKN3, TPM1,
PLCXD1, ESPL1, FZD2, XRCC1, SWI5, LCMT1, CTDSPL, KNSTRN, TOP2A, DYNLL1, ACKR3, MAGED1, AURKB, NDUFS2, RCAN3, DDIT4, SREBF1, C19orf81, MRPL57, BCAR1, APEX1, MARCKSL1, CXXC5, CBX2, PAF1,
TMEM223, SMIM29, TEDC2, MSRB1, IFT22, CSE1L, KIF18B, SERPINH1, TUBB2B, CHD4, CENPA, DOK1, NAPRT, PDXK, MRPL17, MPP2, MCM7, KRT80, CREB3L4, AP1M2, GSDMD, NT5C, KIF2C, ELP5, THTPA,
MOGS, ATP5F1A, PSPH, GTPBP2, CENPM, CDC25C, TUBA1C, ARHGEF40, HJURP, NRDC, SDR39U1, MICALL2, CCNB2, ANAPC7, HEXIM1, PHLDB1, SSH3, TRAPPC12, SAP130, UBE2C, SMC4, LAMA5, PSMB5, MBLAC1, PMM1,
PQBP1, POLA2, ZCCHC24, CKAP2L, CCS, RPP25L, SLC33A2, SALL2, RAB3GAP1, LDHA, DLGAP5, TUBB, CEP78, CASTOR1, UBE2T, CDC45, KRT75, RPUSD3, SNRPG, PRAME, FADS2, CCDC24, WNT11, PIKFYVE, RETREG2,
ADGRG1, TCEAL2, CBX8, RAB24, NNMT, ZSCAN2, RBM8A, TBL3, C5orf22, SH3D19, DAB2, CCNB1, COA4, PLEKHG2, NCKIPSD, PSMG3, RIOX1, SLC12A7, NASP, RPAP1, DRC4, HRCT1, NREP, BUB1B, LAMTOR4,
POMZP3, MKI67, MAGED4B, TANC2, RTN4R, SUN2, TMEM200C, PIMREG, ABTB1, SLTM, LSM14B, LANCL1, SERPINB6, CENPE, CCHCR1, TAF15, MTFP1, SSNA1, RANGAP1, ARL4D, SPC25, SAMM50, PPP1CC, CPSF2, IMPA2,
POLR1B, CENPF, TTC31, HYLS1, ASPM, CNPPD1, A1BG, NSMCE1, INTS10, MRPL36, IRS1, GINS4, TUBG1, GLT8D1, SSC4D, FBXO9, PRKCA, IWS1, DMAC2, EIF4E2, PAQR4, MCRS1, DNAJC9, DDX11, FAM193B,
UBB, UBE2L6, COQ5, NIT1, NCDN, KANK2, ACTL6A, CCDC97, KLC4, ZNF747, SYNPO, TRAPPC3, UQCC3, KHK, SHCBP1, EDN2, ASF1B, YPEL1, DCBLD1, USP24, KCTD20, BRD3OS, MN1, MEA1, TMPO,
UBE2V2, CDC6, OXA1L, MRE11, MRPS11, BRICD5, AP4M1, HDGFL2, MSH6, WASHC5, TAF11, B9D2, MLF2, ENKD1, TINF2, MRPL9, ASH2L, SNX21, SMIM12, RECQL4, HSD17B4, SCRN2, FAM50A, PPP1R13L, NUBP2,
ECI1, SLC35A4, VDAC3, RAB11FIP4, CALM2, BRD7, CCM2, NADK2, DOLPP1, PHF23, FTSJ3, NAGK, MEN1, RHOBTB1, RAB34, ZNF511, PFN2, UBE2I, AURKA, PET117, HIRIP3, CPT2, WNT6, ACOD1, GLS2,
CCDC34, FADD, PIAS3, NLRP2B, SH3RF3, MCM8, MRPL12, RABIF, MCM6, CZIB, ARMC1, PITPNM1, ZNF740, UQCC2, NOSIP, LMBR1, MED29, TROAP, ARG2, ABHD10, RACGAP1, OBSL1, SPAG7, RPP21, CDC25B,
PTCD3, PDLIM1, CYREN, OCEL1, TENT5B, DNAJA1, CENPB, LBX2, ROGDI, CCDC9B, SPACA6, TTF2, PARP14, N4BP1, BRD8, UBXN1, CCNA2, PKMYT1, SPECC1L, KIF11, OXLD1, RNF138, TUBA3C, CCDC167, MPC1,
ARHGAP19, HACL2, MVK, PKN3, SDF2L1, NTHL1, HNRNPDL, SLC39A11, HERC2, ANP32B, LONP1, STAT1, SOX12, HGH1, MPST, SNRPA, KREMEN2, MTUS1, CDK10, DNM1L, RPS27L, HMGB3, OGG1, L1CAM, EXOG,
ARFGEF2, USP25, MAGEF1, ISCA2, PLEKHO1, MRPL14, SARS2, RPL7A, NOL12, MOV10, DSN1, LBHD1, NUDT2, SPATA33, CUTC, CBR1, N4BP2L2, ABCB9, KTN1, SAC3D1, RRP36, HEXD, MRPL30, UBC, RPS19BP1,
SESN3, CLTA, SYT17, CDK11B, PAFAH1B3, TNS3, POLD4, FOXO6, OGDH, RBMX, SCX, SDF2, CLDN4, HMGB2, MRPL20, PRPF40B, PSMC5, ENDOV, DBT, CITED2, MUSK, TMUB2, FOXRED1, SSBP2, MICU1,
SOX18, ESCO2, MRPS7, TULP3, SIPA1, BUD31, THAP7, GLYCTK, INTS4, PYCR3, CXCL14, YDJC, VDAC2, CFAP298, RBL1, GALE, DIPK1B, NOTCH3, SAP30, GTF2IRD1, C5orf24, ANP32A, EFNA4, PPOX, FKBP1B,
PHGDH, LACTB, RASSF7, RCCD1, HDAC6, EXOSC7, KIFC1, MLH3, KIF22, NIPSNAP1, FANCA, NPHP4, MEX3A, ZMYM3, GMPPB, LOXL4, FES, POP5, NELFE, FOXS1, UTRN, DRC11, ECI2, SKA1, STK32C,
CDK5RAP2, ABHD11, DBN1, GRIPAP1, DELE1, VAMP1, SPC24, KPNB1, ZNF248, UBE2Z, EHD2, THOP1, LENG1, CYB561D2, FAM47E-STBD1, MRPL43, KAT8, TPGS1, SOX4, DUS2, NPRL2, NDC80, PRICKLE2, MAPK12, TCF19,
GEMIN7, LRR1, PRKCZ, DNAJC21, ARVCF, SULT1A4, SELENOO, TUG1, PICK1, ZFYVE19, TCF7L1, TTLL12, LMNB1, GKAP1, MTOR, DNAJB2, TYW2, BAZ2B, BMP4, NFYC, KPNA2, MRPL40, NAGA, TXNDC11, HOOK2,
C15orf61, MXD3, PGRMC2, KCTD14, CDIP1, NEK2, VPS28, SYNGAP1, WDR18, ANAPC5, GLI3, KLHDC2, ALDH3A2, JUND, HSDL1, CREB1, HOXC9, FAM111A, PBXIP1, SLPI, THOC6, KCNH3, VLDLR, TOE1, PBK,
FZR1, CCDC88A, TSG101, PNMA6A, MTHFD1, STARD8, C14orf119, ANLN, GSN, CISD3, VTA1, PCIF1, ACSL3, CSDC2, MRPL49, WDHD1, MYEOV, TRMU, MRPS6, ASMTL, HOXA7, PARP2, IMPDH2, RARRES2, LMCD1,
CCDC107, ZDHHC6, BMERB1, TYSND1, CFDP1, CSTF2, NIPSNAP2, SMAD6, DHX57, TIMM17B, USP22, EEPD1, CUEDC1, SMARCA4, PTPN3, TEDC1, PDK2, MASTL, PRPSAP2, RAB33B, GLI2, MEIS1, TCEANC2, SCAND1, TMEM53,
NSMCE2, SC5D, NSMCE4A, NCF2, RIPOR2, ALKBH7, C6orf62, ATN1, CDC16, LCTL, ARL4C, NOVA1, CEP55, SNRNP25, CIAO1, ZRANB1, SLC1A3, CDCA2, GSTZ1, POC1A, CDKN2C, SUPT20H, ZNF133, PGM3, APPL2,
C11orf71, NLGN2, MT1E, RCC1, GPR162, GP6, DNAJA4, RNF5, AHNAK2, ING1, FBXO2, UNC13D, DEPDC1, DCTN2, DYM, PLIN3, PSMD1, RASGRF1, RBBP5, PTGIS, AACS, YLPM1, KNTC1, INO80B, CENPX,
PSMD13, PHF21A, SMG9, PLPP1, HYAL3, NXN, SNAPIN, BMS1, DDX51, CENPI, TOR2A, FANCG, FKBPL, FAHD2A, TSC22D1, COQ10A, SMARCA1, MRPL54, DNAJB5, TGFBI, GPSM1, C1QTNF12, VPS45, TNRC6B, ACSF2,
C9orf40, SF3B5, ZBTB3, CDCA8, ING4, WFS1, RASSF2, VCP, POLD3, GCLC, FAM3A, CYBC1, STMN1, MRPL58, TUBB2A, RIMS3, EXTL2, LRRC20, NUP133, NCOR2, YIF1A, CCL26, INHBE, LFNG, HBP1,
MIEN1, CNOT1, GRHPR, B9D1, HOXC6, AHNAK, CDKN1B, DDAH2, TCHP, DOLK, DCAF6, PFKP, TIGD5, TMEM135, PDCD6IP, RHNO1, TBC1D25, SYNGR3, TBC1D12, UACA, TCEAL4, SF3B3, MAGEA11, CSNK2A2, WASHC2A,
ANGEL2, COQ9, DNMT1, ZW10, CHMP7, HCFC1, VANGL1, OSGEPL1, MFAP3L, WDR26, VAC14, CATSPER1, IPO8, EIF2B4, SPRYD4, MED24, CPA4, TPD52L1, HAUS4, DRD1, ERBB2, IL18, CBX5, EMG1, NUP85,
C1D, PLEKHJ1, KDM1A, RBMS3, MAP2K4, ELP6, TMED1, OIP5, RASA4B, ZCCHC17, EIF2S2, BCL2L11, ANAPC4, PNRC2, WASHC2C, KIF15, STYXL1, PSMG1, KIAA0319L, PRR11, PXMP4, RAD54L, ANO2, RABGGTB, TRIM41,
NECAB3, ARFIP2, CBY1, PYROXD2, RIN2, MKS1, TRIM3, BCKDK, COPB1, CNOT11, RFC4, HDDC3, CRYBG2, TTC23, WBP1L, NRSN2, METTL23, SLC25A29, GPC2, PARVG, PINK1, ABCC5, HMGN3, TRPT1, E2F1,
SLC29A1, MXRA8, TMEM138, FUS, GEMIN6, PPIL2, LRRC75B, TARS2, CCDC25, NUSAP1, FKRP, PLXNA3, TMEM50B, HOXC11, VPS8, ARHGAP35, PPP1R11, AKIP1, SLC35E3, LYRM2, MEPCE, PPARD, SMYD5, MIIP, TCEAL6,
JADE1, MMAB, ZBED3, PEF1, SCAMP5, CASTOR2, INTS9, SPTB, SSBP3, NAPEPLD, EIF6, DIPK1A, YBEY, SALL1, LRRC14, TRAFD1, CHST12, ZMIZ1, NDE1, NBPF1, KEAP1, SETD6, ACOT2, SMOC2, HR,
PTPRG, PRR13, ZNF33A, RBM23, GGA3, PPP1R7, ZC3H14, USP13, PRPSAP1, FUZ, PCTP, AK6, DNAJC1, MSH2, DHRS13, CPSF3, NINL, TRIM6-TRIM34, JOSD1, PTPRA

Gene list: AF-99-HA02_1uM
Dose=1uM, At-7519, CDK1/Cyclin B Inhibitors;Inhibitors of Signal Transduction Pathways;CDK2/Cyclin A Inhibitors;Apoptosis Inducers targeting CCNA2, CCNB1, CDK1, CDK2 (Novartis, 11338033)
Link: https://pubchem.ncbi.nlm.nih.gov/compound/11338033
